Organism: Homo sapiens
Source: CM4AI KOLF21J CRISPRi Gene Perturbation Atlas, Harmonizome

Up-regulated genes (247):
CCDC83, OPTC, PHYHIPL, SLAMF6, XPNPEP2, ARL9, MUCL3, ADGRF4, FOXR1, YBX3, C1orf162, MARCHF10, IL17REL, SPATA22, TMC3, NCKAP5, LGR6, OR10G4, GRHL3, MYPN, TMIGD3, AMHR2, RNF39, LYZ, C1orf226,
CEACAM21, NKX2-2, RBMX2, DEPDC7, TBX10, CIMIP4, SREK1, OR9H1, FOXD2, TECTA, CD70, SUN3, CCR7, MEOX2, TCHH, NEFM, COL7A1, DAPL1, RSPH1, OR2A5, CYRIA, INSRR, RXYLT1, TCF21, RAB11B,
SRPK3, PPM1D, CMTM2, DOCK7, NMUR2, TPTE, NOG, GPR149, FAM221B, ZNF391, GDPD3, MS4A3, MICALL2, MAB21L1, HEXD, CNDP1, SLC10A5, KLHL35, SELE, TNFSF13B, GALR3, TAS2R19, NPIPA5, IL4I1, CDHR5,
ZNF556, C22orf15, ANKRD17, ENKD1, CLPSL1, SPMIP1, TTC16, OLFM4, C8orf48, SLC5A4, EXTL1, LRRK2, C5orf58, SLC22A9, TUBE1, CETN2, RBM8A, GPC4, GNLY, COX7B2, PLCXD2, LCNL1, CROCC2, POMT1, DRC5,
AAMP, JHY, SLC22A24, IL6, COL6A3, TTC28, POU3F3, LTBP1, PNMA6F, DSPP, CBFA2T3, GDF10, NUTM2A, INSL6, CFAP47, C6orf58, ZC3H11D, OR2J1, USP26, NF2, SLC46A3, TMEM31, ALDH8A1, SECISBP2L, COX7B,
ASCL1, GIN1, BSX, POLB, ACOT1, LRRC56, GRIPAP1, PADI2, PPP1R14C, LGALS3BP, LITAF, GBP4, CSGALNACT2, ASIC4, MROH5, CATSPERH, TBATA, FAM237B, SLC4A2, MRC1, TPPP2, GPR4, BGLAP, GOLGA6C, ASB10,
PRDM13, FTCD, SKOR2, IRF7, CYP27B1, CIMAP1D, PIWIL3, PGA3, SLC13A5, HELT, CDH17, PVALB, PGBDF, TIGD6, SLC26A8, OLFML1, CIMIP5, ZDHHC16, GPC5, RUNDC3A, ATP5F1D, CLEC11A, RAB15, CDC20B, SLC26A6,
GPR6, UPK3B, FER1L6, OLAH, ZNF268, ALX1, CIT, SPMIP9, F7, HGD, LCP1, UBQLNL, ARHGEF38, COXFA4L3, ADAT3, NAA10, ELF3, SERPINB7, PSG8, RMND5B, TSPAN1, EBF3, COL19A1, GMPR, ATP7B,
ADGRD1, OR56A1, LOC124904542, FMNL1, CALR, CTXN1, HAPLN2, CFAP97D2, KLK5, OR6B1, KLHL28, RBM34, GATA4, ITGA8, ZNF98, TNFRSF4, MINDY4B, OR2A7, CHRNA10, SLC22A14, CYP2F1, JAK2, CD160, MIA, DZIP1,
LAMTOR4, LGR5, CABP4, BMP3, KRT13, AKAIN1, HIC1, FMNL2, NT5DC4, RECQL, DSG1, CLIC5, ASAH2, NUDT16L1, RSPO1, CLTC, GOSR1, POU4F1, ARV1, EXOC3L1, AP2M1, ELAVL4

Silenced gene: CGB2
